# BRD-K64606589_-666_HA1E_6.0_h_10.0_um

Organism: Homo sapiens
Source: Harmonizome dataset LINCS L1000 CMAP Signatures of Differentially Expressed Genes for Small Molecules
Set type: small molecule perturbation
Association: gene-small molecule associations by differential expression of gene following small molecule perturbation
Measurement: gene expression by L1000 assay

Increased expression (137):
- VAMP1 (vesicle associated membrane protein 1)
- JAG1 (jagged canonical Notch ligand 1)
- CD24 (CD24 molecule)
- CACNA2D2 (calcium voltage-gated channel auxiliary subunit alpha2delta 2)
- APOB (apolipoprotein B)
- MAPRE2 (microtubule associated protein RP/EB family member 2)
- PLIN2 (perilipin 2)
- C3 (complement C3)
- MAN1A1 (mannosidase alpha class 1A member 1)
- ZNF331 (zinc finger protein 331)
- BZW2 (basic leucine zipper and W2 domains 2)
- HMGCS1 (3-hydroxy-3-methylglutaryl-CoA synthase 1)
- RHOB (ras homolog family member B)
- SFTPB (surfactant protein B)
- HPCAL1 (hippocalcin like 1)
- PDE6D (phosphodiesterase 6D)
- NEBL (nebulette)
- FRY (FRY microtubule binding protein)
- GLRX (glutaredoxin)
- AFP (alpha fetoprotein)
- COL10A1 (collagen type X alpha 1 chain)
- LPCAT1 (lysophosphatidylcholine acyltransferase 1)
- ITM2A (integral membrane protein 2A)
- S100A14 (S100 calcium binding protein A14)
- HSPA1A (heat shock protein family A (Hsp70) member 1A)
- PDPK1 (3-phosphoinositide dependent protein kinase 1)
- FKBP1B (FKBP prolyl isomerase 1B)
- FN1 (fibronectin 1)
- RGS13 (regulator of G protein signaling 13)
- CADM1 (cell adhesion molecule 1)
- HSD17B6 (hydroxysteroid 17-beta dehydrogenase 6)
- OPN3 (opsin 3)
- DNAJC6 (DnaJ heat shock protein family (Hsp40) member C6)
- DNAJB1 (DnaJ heat shock protein family (Hsp40) member B1)
- ABHD3 (abhydrolase domain containing 3, phospholipase)
- ITIH3 (inter-alpha-trypsin inhibitor heavy chain 3)
- FDFT1 (farnesyl-diphosphate farnesyltransferase 1)
- IL17RB (interleukin 17 receptor B)
- DEPP1 (DEPP autophagy regulator 1)
- RNF128 (ring finger protein 128)
- NHERF1 (NHERF family PDZ scaffold protein 1)
- EPAS1 (endothelial PAS domain protein 1)
- BAMBI (BMP and activin membrane bound inhibitor)
- IFI27 (interferon alpha inducible protein 27)
- ALOX5 (arachidonate 5-lipoxygenase)
- AGT (angiotensinogen)
- SERPINF1 (serpin family F member 1)
- SMYD3 (SET and MYND domain containing 3)
- PTGDS (prostaglandin D2 synthase)
- CTSH (cathepsin H)
- PRSS2 (serine protease 2)
- AHCYL2 (adenosylhomocysteinase like 2)
- GADD45B (growth arrest and DNA damage inducible beta)
- FGG (fibrinogen gamma chain)
- CA2 (carbonic anhydrase 2)
- RAP1GAP (RAP1 GTPase activating protein)
- PLA2G15 (phospholipase A2 group XV)
- CD3D (CD3 delta subunit of T-cell receptor complex)
- PBXIP1 (PBX homeobox interacting protein 1)
- ACOT7 (acyl-CoA thioesterase 7)
- HOPX (HOP homeobox)
- TBPL1 (TATA-box binding protein like 1)
- IGSF6 (immunoglobulin superfamily member 6)
- GPX3 (glutathione peroxidase 3)
- PIP4K2C (phosphatidylinositol-5-phosphate 4-kinase type 2 gamma)
- PEG3 (paternally expressed 3)
- STK17A (serine/threonine kinase 17a)
- MMP12 (matrix metallopeptidase 12)
- MSMO1 (methylsterol monooxygenase 1)
- SPINK1 (serine peptidase inhibitor Kazal type 1)
- CDH1 (cadherin 1)
- ASPN (asporin)
- ANOS1 (anosmin 1)
- TSPAN13 (tetraspanin 13)
- MXI1 (MAX interactor 1, dimerization protein)
- AQP1 (aquaporin 1 (Colton blood group))
- TPD52 (tumor protein D52)
- MCOLN1 (mucolipin TRP cation channel 1)
- IDI1 (isopentenyl-diphosphate delta isomerase 1)
- RAB11FIP1 (RAB11 family interacting protein 1)
- MAGEB2 (MAGE family member B2)
- JUN (Jun proto-oncogene, AP-1 transcription factor subunit)
- THBS2 (thrombospondin 2)
- SERINC5 (serine incorporator 5)
- SFTPC (surfactant protein C)
- TKTL1 (transketolase like 1)
- NUPR1 (nuclear protein 1, transcriptional regulator)
- ABCG2 (ATP binding cassette subfamily G member 2 (JR blood group))
- KCTD12 (potassium channel tetramerization domain containing 12)
- LPIN1 (lipin 1)
- FGL1 (fibrinogen like 1)
- IGFBP5 (insulin like growth factor binding protein 5)
- GMCL1 (germ cell-less 1, spermatogenesis associated)
- TIMP3 (TIMP metallopeptidase inhibitor 3)
- SPTAN1 (spectrin alpha, non-erythrocytic 1)
- MTUS1 (microtubule associated scaffold protein 1)
- ARHGAP32 (Rho GTPase activating protein 32)
- EPHX1 (epoxide hydrolase 1)
- ST3GAL5 (ST3 beta-galactoside alpha-2,3-sialyltransferase 5)
- NFIL3 (nuclear factor, interleukin 3 regulated)
- CPE (carboxypeptidase E)
- COL11A1 (collagen type XI alpha 1 chain)
- ACAA1 (acetyl-CoA acyltransferase 1)
- AQP4 (aquaporin 4)
- LGMN (legumain)
- RARRES2 (retinoic acid receptor responder 2)
- SEPTIN6 (septin 6)
- NEAT1 (nuclear paraspeckle assembly transcript 1)
- HES1 (hes family bHLH transcription factor 1)
- FYB1 (FYN binding protein 1)
- KIF1A (kinesin family member 1A)
- MYO1B (myosin IB)
- IL1RN (interleukin 1 receptor antagonist)
- ADA (adenosine deaminase)
- IGSF3 (immunoglobulin superfamily member 3)
- HSD11B1 (hydroxysteroid 11-beta dehydrogenase 1)
- SST (somatostatin)
- S100A8 (S100 calcium binding protein A8)
- IDH2 (isocitrate dehydrogenase (NADP(+)) 2)
- STX7 (syntaxin 7)
- APOC1 (apolipoprotein C1)
- CFD (complement factor D)
- DSE (dermatan sulfate epimerase)
- ARHGEF4 (Rho guanine nucleotide exchange factor 4)
- TSPAN7 (tetraspanin 7)
- LYZ (lysozyme)
- MAOA (monoamine oxidase A)
- STXBP1 (syntaxin binding protein 1)
- GALNT3 (polypeptide N-acetylgalactosaminyltransferase 3)
- A2M (alpha-2-macroglobulin)
- ADRB2 (adrenoceptor beta 2)
- RAD9A (RAD9 checkpoint clamp component A)
- SLC6A14 (solute carrier family 6 member 14)
- ARHGAP25 (Rho GTPase activating protein 25)
- RGS2 (regulator of G protein signaling 2)
- 1060P11.3
- RAD51C (RAD51 paralog C)

Decreased expression (101):
AUTS2, HOXA5, GRIA2, ARL4A, XBP1, GABPB1, BEX1, BST2, HNRNPD, NPY1R, TSKU, IGHD, JADE2, SCUBE2, HOXB6, MET, SPRY2, ALCAM, CALB1, ESR1, PLK1, PIP, MAFF, SMAD3, PSMB8,
TRIP6, UBE2C, EMX2, GBE1, LY6E, SLPI, CXCL12, ZBTB38, NFKBIA, TPBG, CCNA2, NUP62, FOSL1, NMI, SUV39H1, PENK, SLC7A1, PLAUR, DCLK1, PTX3, MSRA, USP1, MICALL1, ZIC1, HDGF,
ANK3, PARP2, TM4SF1, SOX17, C2CD5, NETO2, IFRD2, FXYD5, TFF1, ZYX, MTA1, NRIP1, NDUFC1, KEAP1, LAMC1, PLPP3, EGFR, HAS2, MARCKS, MCTP1, FHL2, BID, EMP3, PHLDA1, KPNB1,
DEK, SFRP1, CBR3, TNFAIP2, CA12, CDKN1B, HOXA10, WFDC2, PRR7, PDLIM4, TLCD3A, CLU, HOXB2, ECPAS, MLLT11, PAX8, ITPRID2, VOPP1, NBN, DKK1, EREG, HOXB7, ATF1, RCN1, ID4,
CCND1
